# BB-79-GA42_0.01uM

Organism: Homo sapiens
Source: Harmonizome dataset NIBR DRUG-seq U2OS MoA Box Gene Expression Profiles
Set type: drug perturbation
Association: gene-drug perturbation associations by differential expression of gene following drug perturbation
Measurement: gene expression by RNA-seq

Dose=0.01uM, Pratol (Novartis, 5320693)

Increased expression (22):
CST3 CSNK2B ROMO1 RPL35 APRT DNAJC8 LSM7 RPS15 NOC4L TUBB VTA1 YBX1 RPL18A HSPB1 NDUFB7 GAPDH LMNA NT5C RPS5 GPS1 TAC4 LAMTOR4

Decreased expression (1):
PLEKHG4

Link: https://pubchem.ncbi.nlm.nih.gov/compound/5320693
